# Bentamapimod_NCI-H1792

Organism: Homo sapiens
Source: Harmonizome dataset Tahoe Therapeutics Tahoe 100M Perturbation Atlas
Set type: drug perturbation
Association: gene-drug perturbation associations by differential expression of gene following drug perturbation
Measurement: gene expression by RNA-seq

Bentamapimod perturbation in NCI-H1792 cell line (Tahoe Therapeutics)

Increased expression (100):
AKAP12 VIM CD44 LOX ABTB2 HSP90AA1 B2M MYC LDHA EXT1 MAGI2 SIPA1L1 RPL23 ATP2B4 EIF1 HIVEP2 ENO1 ANGPTL4 ALCAM RPS19 RPS12 CXCL8 PARP14 RPLP1 RPS6
RPS8 NAP1L1 PLOD2 RPL31 RPL17-C18orf32 TIMP1 NFATC2 RPS17 PALM2AKAP2 SAMD9 LOC102724023 GFPT2 ZSWIM6 CA12 RPL37A RACK1 FAM107B MYO10 ABL2 ANKRD28 LOXL2 RPL37 PITPNC1 RPL11 TMSB4X
IFI6 AADAC RPL12 MT2A NDRG1 RPL36 RPS27 IFI44L FER EEF2 RPS3 LRRFIP1 TNNC1 BIRC3 EIF2AK2 NAV2 TFPI2 RPLP0 NAV1 RPL32 HSP90AB1 FN1 S100A10 STC1 PKM
PMEPA1 INTS6 ITPR2 SFTPA2 RPL5 TAGLN2 EGFR NEDD4L ITGA2 ECE1 RPS29 RPL30 SOX9 PTPRB RPLP2 LHFPL2 SQSTM1 PPFIBP1 PPP1R15A GBE1 AP1S2 EHBP1 RPL18 FOSB CREB5

Decreased expression (100):
- NAMPT (nicotinamide phosphoribosyltransferase)
- PDE4D (phosphodiesterase 4D)
- HSP90B1 (heat shock protein 90 beta family member 1)
- RBM39 (RNA binding motif protein 39)
- HSPA5 (heat shock protein family A (Hsp70) member 5)
- RICTOR (RPTOR independent companion of MTOR complex 2)
- FNDC3B (fibronectin type III domain containing 3B)
- UBR5 (ubiquitin protein ligase E3 component n-recognin 5)
- GLCCI1 (glucocorticoid induced 1)
- UBA6 (ubiquitin like modifier activating enzyme 6)
- SDK1 (sidekick cell adhesion molecule 1)
- USP34 (ubiquitin specific peptidase 34)
- KDM2A (lysine demethylase 2A)
- ELL2 (elongation factor for RNA polymerase II 2)
- KMT2C (lysine methyltransferase 2C)
- SETD5 (SET domain containing 5)
- PTPN12 (protein tyrosine phosphatase non-receptor type 12)
- HIF1A (hypoxia inducible factor 1 subunit alpha)
- SPRED2 (sprouty related EVH1 domain containing 2)
- RBPJ (recombination signal binding protein for immunoglobulin kappa J region)
- NRP1 (neuropilin 1)
- ABCA1 (ATP binding cassette subfamily A member 1)
- DDIT3 (DNA damage inducible transcript 3)
- PDIA3 (protein disulfide isomerase family A member 3)
- SBF2 (SET binding factor 2)
- RAB1A (RAB1A, member RAS oncogene family)
- NPC1 (NPC intracellular cholesterol transporter 1)
- OGA (O-GlcNAcase)
- WAC (WW domain containing adaptor with coiled-coil)
- PARP8 (poly(ADP-ribose) polymerase family member 8)
- PRELID2 (PRELI domain containing 2)
- DLG1 (discs large MAGUK scaffold protein 1)
- SRP54 (signal recognition particle 54)
- SPAG9 (sperm associated antigen 9)
- GOLGA4 (golgin A4)
- MRPS6 (mitochondrial ribosomal protein S6)
- RAD51B (RAD51 paralog B)
- NPEPPS (aminopeptidase puromycin sensitive)
- GPC6 (glypican 6)
- GPRC5A (G protein-coupled receptor class C group 5 member A)
- KANSL1 (KAT8 regulatory NSL complex subunit 1)
- VMP1 (vacuole membrane protein 1)
- HELZ (helicase with zinc finger)
- MAP4K4 (mitogen-activated protein kinase kinase kinase kinase 4)
- STRN3 (striatin 3)
- ZMYND8 (zinc finger MYND-type containing 8)
- USP3 (ubiquitin specific peptidase 3)
- BIRC6 (baculoviral IAP repeat containing 6)
- ATP13A3 (ATPase 13A3)
- PIK3C2A (phosphatidylinositol-4-phosphate 3-kinase catalytic subunit type 2 alpha)
- ITCH (itchy E3 ubiquitin protein ligase)
- FOXO3 (forkhead box O3)
- PTGS2 (prostaglandin-endoperoxide synthase 2)
- MARCHF6 (membrane associated ring-CH-type finger 6)
- ZNF292 (zinc finger protein 292)
- ESCO1 (establishment of sister chromatid cohesion N-acetyltransferase 1)
- ARF4 (ARF GTPase 4)
- CANX (calnexin)
- SUCO (SUN domain containing ossification factor)
- ETV6 (ETS variant transcription factor 6)
- KDM5B (lysine demethylase 5B)
- PDE8A (phosphodiesterase 8A)
- PTMA (prothymosin alpha)
- KDM3A (lysine demethylase 3A)
- MAP1LC3B (microtubule associated protein 1 light chain 3 beta)
- ZFAND3 (zinc finger AN1-type containing 3)
- ADAM9 (ADAM metallopeptidase domain 9)
- ITGB1 (integrin subunit beta 1)
- OXSR1 (oxidative stress responsive kinase 1)
- RAB6A (RAB6A, member RAS oncogene family)
- CSGALNACT1 (chondroitin sulfate N-acetylgalactosaminyltransferase 1)
- GFPT1 (glutamine--fructose-6-phosphate transaminase 1)
- UGCG (UDP-glucose ceramide glucosyltransferase)
- AP3S1 (adaptor related protein complex 3 subunit sigma 1)
- SLC5A3 (solute carrier family 5 member 3)
- SS18 (SS18 subunit of BAF chromatin remodeling complex)
- TENT5A (terminal nucleotidyltransferase 5A)
- CNOT2 (CCR4-NOT transcription complex subunit 2)
- CAPZA1 (capping actin protein of muscle Z-line subunit alpha 1)
- RUNX2 (RUNX family transcription factor 2)
- PDK3 (pyruvate dehydrogenase kinase 3)
- KCMF1 (potassium channel modulatory factor 1)
- COPA (coat protein complex I subunit alpha)
- MKLN1 (muskelin 1)
- ANKRD11 (ankyrin repeat domain 11)
- RERE (arginine-glutamic acid dipeptide repeats)
- PHF21A (PHD finger protein 21A)
- FHIP1A (FHF complex subunit HOOK interacting protein 1A)
- TBL1XR1 (TBL1X/Y related 1)
- CCNL1 (cyclin L1)
- EPS8 (EGFR pathway substrate 8, signaling adaptor)
- PTBP2 (polypyrimidine tract binding protein 2)
- FAM13A (family with sequence similarity 13 member A)
- NGLY1 (N-glycanase 1)
- MAP3K2 (mitogen-activated protein kinase kinase kinase 2)
- RTN4 (reticulon 4)
- PAFAH1B1 (platelet activating factor acetylhydrolase 1b regulatory subunit 1)
- ADD3 (adducin 3)
- ZFAND6 (zinc finger AN1-type containing 6)
- NRG1 (neuregulin 1)
